Lipoic acid_NCI-H23
Homo sapiens, Harmonizome dataset Tahoe Therapeutics Tahoe 100M Perturbation Atlas

Lipoic acid perturbation in NCI-H23 cell line (Tahoe Therapeutics)

Set type: drug perturbation
Association: gene-drug perturbation associations by differential expression of gene following drug perturbation
Measurement: gene expression by RNA-seq

Increased expression (100):
ZCCHC7 HSP90B1 HERC4 COPA EEF2 MCL1 BRD2 EGR1 INTS6 ELL2 ITPR2 PCBP2 HIVEP2 PRKCE GFPT1 AEBP2 WNK1 TLN1 AKAP9 EEF1A1 P4HB ASH1L AGAP1 KDM2A SND1
MDGA2 ZSWIM6 WNT2B SETX PDLIM5 ZNF638 HSPA5 POLR2A ATP1B3 RAB7A PDE4D RAD51B SEC31A PABPC1 EIF4G3 CNOT1 HNRNPC LRPPRC HYOU1 CAMKMT UBN2 PDIA6 BRD4 ATP2A2 PRELID2
VMP1 TPM3 RICTOR GOLGB1 CANX CSNK1A1 AFF3 HOMER1 HSP90AB1 PMM2 SFPQ BPTF GON4L MEF2D NFAT5 ATF6 GPATCH2L WWOX EIF2AK3 POTEF EXOC6B PDIA3 FXR1 FARS2 VPS13B
HUWE1 SRRM2 PTPRN2 ERC1 MTHFD1L UBR4 HSPA9 HNRNPA1 ARIH1 CAMTA1 MYH9 RAB1A ANKRD11 ADIPOR2 DCAF8 HELZ BPNT2 BNIP3L ERO1A UGGT2 COG6 ZNF207 SHC1 AGO3 PRH1

Decreased expression (100):
TFPI2 TMSB10 PTMA TXNRD1 STAT1 TPT1 VIM MYL12B RPL35A AKAP12 RPL37 MYL12A GAPDH TM4SF1 CALM2 RPL12 RPS21 RPL26 RPS24 THSD4 AHNAK GRAMD1B OSMR NCOA7 NAP1L1
RPS8 RPLP0 RPS27A RPL19 KPNB1 RPL34 TPI1 YWHAB MT2A KLF6 RPL38 SINHCAF KDM3A HLA-B TRIO SRGAP1 PGK1 BASP1 SMAD3 ACTG1 IFI6 PARP14 RPS29 RTN4 PLSCR1
CCND2 SEMA4B ZFR RPL37A RPL23 ARL6IP1 KTN1 CD2AP ADGRG6 ZNF217 IER3 VDAC1 RAD21 RPL32 RPL11 ZNFX1 S100A6 RPS3 RPS15 RPL9 CLDN1 ANKRD12 SMURF2 RPS16 CAPZA1
SEMA3C ZNF292 CAVIN1 NFE2L2 EML4 SLC25A36 RPLP1 HMGA2 ZMYND8 IGF2BP3 EIF2AK2 SLC4A7 RPL7L1 IGF1R RPL30 KHDRBS1 SMC4 IGF2BP1 H3-3B XPO1 CD44 S100A10 CCND1 CAP1 TNPO1
